Organism: Homo sapiens
Source: Enrichr library RNAseq Automatic GEO Signatures Human
Set type: genes differentially expressed between conditions of a GEO RNA-seq study

Up-regulated or higher (250):
ABTB3, AC008522.1, AC023491.2, ADAM19, AFF3, AHCYP7, ALDH1A1, ALOX5, AMPD3, APP, AQP3, ARHGEF11, ARHGEF5, ARMH1, ATP6V0A1, BANK1, BASP1, BEX4, BEX5, BLK, BTK, C1orf162, CALHM6, CAPG, CCR1,
CCR7, CD19, CD1C, CD22, CD27, CD28, CD4, CD40, CD79A, CD79B, CD86, CFP, CH17-262H11.1, CHST15, CICP23, CKAP4, COL9A2, CPVL, CR1, CSF1R, CSF2RB, CST3, CTD-2302E22.5, CTD-2319I12.3, CTSZ,
CXCL16, CYBB, DENND5A, DPEP2, DTX1, DTX4, EBF1, EEPD1, EPB41L2, FA2H, FAM30C, FCER1A, FCER1G, FCGR2B, FCRL1, FCRLA, FGD2, FHL1, FTCDNL1, GAB2, GABBR1, GPR183, GPRASP1, GRK3, GUSBP12,
HCK, HHEX, HLA-DMB, HLA-DQB1, HRH2, HVCN1, IFNGR2, IGHA1, IGHA2, IGHG1, IGHG2, IGHG3, IGHM, IGHV1-69-2, IGHV2-5, IGHV3-11, IGHV3-15, IGHV3-23, IGHV3-48, IGHV3-7, IGHV4-34, IGHV4-39, IGHV4-59, IGKC, IGKV1-12,
IGKV1-16, IGKV1-17, IGKV1-5, IGKV1-6, IGKV1-9, IGKV1D-39, IGKV1D-8, IGKV2-24, IGKV2-30, IGKV2D-29, IGKV3-20, IGKV3D-20, IGKV4-1, IGKV6-21, IGKV6D-21, IGLC2, IGLC3, IGLC7, IGLL5, IGLV1-36, IGLV1-44, IGLV1-47, IGLV1-51, IGLV2-8, IGLV3-21,
IGLV3-22, IGLV4-60, IGLV4-69, IGLV6-57, IGLV7-43, IGLV7-46, IGLV8-61, IL13RA1, IL2RA, IL6, IL7R, IRAK3, IRF5, IRF8, IRS2, JAML, JCHAIN, LARGE2, LDLRAP1, LDOC1, LEF1, LGALS9, LMO2, LOC102723475, LRRK2,
LST1, LTB, LY86, LY96, MAL, MARCKS, MBD3L5, MID2, MPEG1, MS4A1, MS4A3, MS4A6A, MS4A7, MYC, NAPSB, NCF1, NCF1B, NCF1C, NCF2, NCF4, NEFL, NELL2, NLRP3, NRIP1, OR13C7,
OR2A20P, P2RX5, PAX5, PELI2, PI16, PIK3R6, PLK3, PNOC, POU2AF1, RAB31, RALGPS2, RASGRF2, RASSF2, RCAN3, RFPL2, RIMBP3C, RNASE6, RNF144B, RP11-152F13.13, RP11-364P2.2, RP11-411G7.2, RP11-458D21.5, RP11-57A19.4, RUBCNL, S100A9,
SALL2, SCIMP, SCML1, SCRN1, SELL, SIGLEC5, SLAMF1, SLC31A2, SLC40A1, SLC7A7, SNX9, SOWAHD, SPI1, SPIB, SPINK2, SUSD3, SYK, SYNPO, TBC1D4, TBC1D9, TCF7, TCN1, TIAM1, TNFRSF13C, TNFRSF25,
TNFSF8, TRAV1-2, TRAV6, TRAV8-1, TRAV8-3, TRBV12-3, TRBV14, TRBV29-1, TRBV4-2, TRBV5-1, TRBV5-6, TRBV6-1, TSPAN33, TTC21A, TTC9, TXK, UNC93B1, USP6NL, VCAN, VIPR1, WDFY4, ZBTB18, ZNF385A, ZNF395, ZSCAN18

Down-regulated or lower (250):
ABCB1, ABHD17A, ADGRG1, ADRB2, AK1, AOAH, APBA2, APMAP, ARL4C, ARPC5L, ASCL2, ATL1, ATP6V1C2, ATP9A, ATXN1, AUH, BAG5, BANF1P4, BATF, BFSP1, BMERB1, BNC2, BOLA2, BOLA2B, BPGM,
C11orf21, C11orf98, C12orf75, C1orf21, C6orf136, CCDC74BP1, CCL4, CCL5, CD160, CD244, CD247, CD3D, CD3G, CD58, CD63, CD8A, CD8B, CD99, CDKN2A, CEP78, CH507-9B2.9, CHI3L2, CISD3, CNOT6, CRTAM,
CST7, CTPS1, CTSW, CX3CR1, DERL1, DLG3, DSTN, EBP, EFHD2, EIF5A2, EMC6, ENC1, ENPP4, ENPP5, EOMES, ERLEC1, ETV7, EZH2, F2R, FABP5, FBXO32, FBXO6, FCGR3A, FCRL6, FGFBP2,
FOXD1, FRG1CP, GAB3, GABARAPL1, GAGE12E, GDF11, GFI1, GLYATL1P2, GNG2, GNGT2, GOLGA8N, GPR137B, GPR141, GPR153, GPR68, GS1-393G12.13, GTF3C1, GZMA, GZMB, GZMH, H2AC15, H2BC20P, H4C11, HAVCR2, HCST,
HDDC2, HEATR9, HENMT1, HMGN3, HNRNPA1P40, HNRNPA3P2, HOPX, HOXC4, HTRA2, IDH2, IER3IP1, IFI27L2, IFI6, IFNG, IKZF2, ISOC1, JAKMIP1, JAZF1, KLRA1P, KLRC4, KLRC4-KLRK1, KLRD1, KLRG1, KLRK1, LAG3,
LGR6, LITAF, LYAR, MAN1A1, MCOLN2, ME3, METRNL, MMP23B, MRPL10, MSC, MT1F, MT1X, MXRA7, MYO6, NCR1, NHERF1, NKG7, NME8, NPRL2, NSMF, NTNG2, NUAK1, NUDT17, OASL, OR3D1P,
OR7E13P, OSBPL5, PAFAH2, PAM, PAXX, PDGFD, PDGFRB, PI4K2A, PITPNC1, PLAAT3, PLAAT4, PLCXD2, PLEKHF1, PLOD1, POFUT4, PPM1L, PPP2R2B, PPP2R5C, PRF1, PRKCH, PRR5L, PRSS23, PRSS30P, PTCH1, PTGDR,
PTMS, PTTG1, RAB11FIP5, RAB27A, RAB5IF, RAB9A, RABIF, RAP2A, RBM18, RBM8A, RCBTB2, RGS9, RP11-277P12.6, RP11-326A19.5, RP11-382A20.3, RP11-403I13.4, RP11-74D3.2, RUNX3, RWDD4, S1PR5, SDF2L1, SERTAD1, SESN2, SH2D1A, SH2D2A,
SLA2, SLAIN1, SLAMF7, SLC14A1, SLC15A4, SLC1A4, SLC20A1, SLC2A1, SLCO4C1, SLFN11, SMAD7, SMIM13, SPATA13, SSBP3, STK39, STOM, SUSD1, SYT11, SYTL3, TAAR3P, TBPL1, TBX21, TFAP2E, TGFBR1, TGFBR3,
TIGIT, TMCC3, TOMM5, TOX, TPST2, TRGC1, TRGC2, TRGV2, TSEN54, TSPAN2, TSPAN32, TTC16, TTC38, UAP1, UBTFL5, UCHL5, USP28, VCAM1, VPS26B, VSTM2B, YPEL1, ZMPSTE24, ZNF428, ZNF680P1, ZWILCH

Gene list: Tnfaip3 A20 Granular Lymphocytic GSE69735 1
Study: GSE69735
